Gene set: POP4
Species: Homo sapiens
Database: Harmonizome dataset CM4AI KOLF21J CRISPRi Gene Perturbation Atlas
Description: processing of precursor 4, ribonuclease P/MRP subunit (S. cerevisiae). This gene encodes one of the protein subunits of the small nucleolar ribonucleoprotein complexes: the endoribonuclease for mitochondrial RNA processing complex and the ribonuclease P complex. The encoded protein is localized to the nucleus and associates directly with the RNA component of these complexes. This protein is involved in processing of precursor RNAs. Alternative splicing results in multiple transcript variants. [provided by RefSeq, Mar 2009] (NCBI Entrez Gene Database, 10775)
Set type: gene perturbation
Association: gene-gene perturbation associations by differential expression of gene A following perturbation of gene B
Measurement: gene expression by RNA-seq

Increased expression (27):
ATP2B1, MBIP, CYTH1, NT5C, CDKN1B, EPHX1, VPS11, FLYWCH2, MIER3, TNFRSF1A, USP40, TTC5, SNTG1, SDC1, IPMK, WWP2, SNAPC4, NOL4L, SMAD6, GNA13, TRDMT1, TRIM21, PDGFD, NDUFAF4, RMP24,
FAIM, LRRTM3

Decreased expression (17):
AKAP9 DSP ATP5PF SHROOM2 ZMAT4 SOX5 TP53RK DSTYK ZNF101 ELMOD2 RPUSD4 LLGL2 SH3GLB1 ENTR1 SPTAN1 OLFM2 TENT4B
